Organism: Mus musculus
Source: Enrichr library RNAseq Automatic GEO Signatures Mouse
Set type: genes differentially expressed between conditions of a GEO RNA-seq study

Up-regulated or higher (250):
1600014C10Rik, 4930523C07Rik, Abcd2, Abtb2, AC132444.1, Acaca, Acot1, Adam33, Adam8, Adap1, Adgrg5, Agfg2, Ahnak2, Aldh1b1, Anxa2, Aoah, Apoc1, Apoc2, Apoe, Arhgap24, Arl5c, Ascl2, Asgr2, Atp10a, Atp1a3,
Atp1b1, Axl, Azin2, B4galnt1, B4galnt4, Bambi, Bcl2a1a, Bcl2a1d, Best1, Bhlhe40, Bmx, Bst2, C130050O18Rik, C3, Cacna1e, Cacna1s, Capg, Carmil1, Ccdc102a, Ccl12, Ccl3, Cd101, Cd22, Cd300lf, Cd44,
Cd52, Chst12, Cited4, Clec7a, Cnr2, Col14a1, Cped1, Cpq, Csf2ra, Csf2rb, Csf3r, Ctse, Cxcr2, Cyb5r1, Cybb, Cyp4f18, Daam1, Dennd2b, Dennd2d, Dgat2, Dgkz, Dipk2a, Dna2, Dock6, Dpy19l1,
Dram1, Drc7, Egln3, Enpp4, Ethe1, Fam20c, Fcgr2b, Fgl2, Flt1, Foxn2, Fth1, Ftl1-ps1, Gab3, Gadd45g, Galnt3, Galnt9, Gas2l3, Gm14719, Gm29094, Gnptab, Gpd2, Gpr65, Gpr83, Gpr84, Gsto1,
Gvin3, H1f3, H1f4, H2-DMa, H2-DMb2, H2ac18, H2bc8, H3c1, H3c6, H4c14, H4c18, Haao, Haus8, Hmgn2-ps, Cpd, Hpcal1, Hpse, Ier2, Ifi204, Ifi209, Ifitm1, Ifitm3, Igsf6, Il12a, Il15ra,
Il17ra, Il1r1, Irak2, Itgal, Itgax, Jaml, Jun, Kcnj9, Kynu, Lilra5, Lilrb4a, Lox, Lsp1, Ly9, Lyz1, Lyz2, Man2a1, Map3k8, Mbd2, Mcemp1, Megf9, Miga1, Milr1, Mmp2, Mmp25,
Mob3b, Mocos, Mocs1, Mpzl3, Ms4a4c, Ms4a6b, Ms4a6c, Nat8l, Nceh1, Nedd9, Nfxl1, Niban1, Nicol1, Ntpcr, Nuak2, Osbpl3, P2rx4, P2ry2, Pgd, Phf11b, Pi16, Pilra, Pilrb2, Plaur, Plin2,
Ppp1r3d, Pram1, Prkcb, Prr5l, Psat1, Pstpip1, Ptpru, Rab3d, Rab44, Rab5if, Rai14, Rap2b, Rassf3, Rbms1, Rftn1, Rhbdf2, Ripor2, Rnase6, Zfp36, Rpl13, Rpl32, Rps2, Rspo1, Rtcb, Rtn1,
Scarf2, Sdc3, Sdc4, Septin9, Serp1, Sh3bp4, Siglec1, Slamf6, Slc11a1, Slc14a1, Slc1a5, Slc31a2, Smim3, Soat1, Xdh, Sorl1, Sp100, Sp110-ps2, Sptbn1, Srgn, St8sia4, Tarm1, Tbc1d8, Tex10, Tiam2,
Tln2, Tmem154, Tmem268, Tmpo, Tnfsf13, Tnfsf13b, Tnfsf8, Tnfsfm13, Tor3a, Tox2, Tpcn2, Tpst1, Treml6, Trf, Trib1, Trpm2, Trps1, Tspo, Tuba4a, Txndc16, Usp18, Vars1, Vcam1, Vps54, Zc2hc1a

Down-regulated or lower (250):
Slc38a6, Ykt6, Foxn3, Serpinf1, Khdrbs3, Gab1, Spns3, Fam72a, Srgap2, Mylip, Rapsn, Tubb2b, Pmepa1, Fry, Tnfrsf17, Cask, Dnajb5, Ckb, Trpm4, Jam3, Cst3, Klhl9, Ajuba, Gtf3c4, Ddah2,
Alyref2, Cyren, Bacc1, Tmem204, Plcd1, Apba1, Ncbp2, Qprt, Noct, Snph, Armc3, Trp53i11, Bank1, Peak1, Chst8, Ncs1, Exo5, Rrp1b, Mgat4a, Mtss1, Tceal8, Tmem245, Cdca7, Ccl9, Vangl1,
Numb, Sh3bp5, Gp9, Gpd1, Gm7694, Snx6, Rasgrp3, Ralgps2, Rtn4rl1, Bbs9, Dpep1, Nhsl2, Tes, Smim10l2a, Ak1, Arhgef40, Adcy8, Gclc, Tgif2, Ncaph, Dip2b, E2f3, Sipa1l1, Nfatc2, Tbc1d16,
Zcchc3, Mlph, Sec16b, Apobec2, Scn1b, Cd276, Gimap6, Nrarp, Nrep, Ajm1, Camkk1, S100a10, Uhmk1, Slamf1, Picalm, Cxxc5, Zfp760, Ets1, Mymk, Sema4b, Gm28035, Nbeal2, Fchsd2, Arhgap31, Upk1b,
Grpel2, Il7r, Ppp1r3b, Cd79b, Satb1, Cds2, Strn, Rgs10, Fer, Inpp4b, Basp1, Styxl2, Chmp1b, Cdh23, Mmp11, Ldhb, Gm12691, Usp2, Myo18b, Rnasel, Cdk2ap1, Cep170, Marchf10, Tmc7, Snn,
Dlg5, Gm8113, Gm10384, Gprasp2, Mgll, Mamld1, Mex3b, Kcnd1, Smcr8, P2rx1, Casp3, Kras, Rab6b, Map3k19, Il6st, Serpine2, Nrp2, Lzts2, Nav3, Csmd3, Bcl2l11, Abcb4, Klhdc8b, S1pr1, Bhlhb9,
Ccdc93, Npl, Med12l, Bend5, Plxna4, Clgn, Ltc4s, Fcrl2, Npnt, Mras, Rin2, Gimap1, Csad, Phgdh, Crybb1, Tppp, Piezo1, Myo1b, Hcfc2, Sfi1, Zbtb18, Stk26, Gm12258, Klc4, Grk3,
Nav2, Rab31, Crebrf, Fzd4, Lrrc75a, Gmpr, Cib1, Klk8, 2900026A02Rik, Fbxo30, Mmp28, Map7, Rcan3, Bsn, Ccdc162, Pecam1, Pdlim4, Glis3, Gprasp1, Hlf, Pofut1, Cdc42ep1, Mfap4, Tom1l1, Slc5a10,
Fcrl1, Rps4l, Hmg20a, Adamtsl2, Tmem44, Siah1a, Gimap9, D630045J12Rik, Tnfrsf13b, Tmem52, Zfp862-ps, Jph3, Dpysl2, Marcks, Nid2, Wasf2, Scoc, Radx, Itgb3, Duoxa1, Slc36a2, Cebpg, Ecscr, Rgl1, Max,
Tmem263, Klhl23, Lamb2, Hhex, Cdk5r1, Cfap74, Gfm2, Ppp1r7, Prkab1, Tmem100, Pycard, Ccl6, Or5v1b, Mpi, Eef2k, Ptger3, Tax1bp3, Prkca, Creb3l2, Col6a3, Sall1, Sox4, Trim36, Ppp1r26, Tspyl1

Set: Long Term Cop1 Microglia GSE145446 1
Study: GSE145446
